Organism: Homo sapiens
Source: Enrichr library LINCS L1000 Chem Pert
Set type: genes differentially expressed after treatment with a drug or compound
Resource: https://clue.io/

Up-regulated or higher (49):
ACKR3, AKR1C1, AKR1C2, ALOX5, ANXA4, APOD, ASS1, ATP8B1, AZGP1, C5AR1, CDC50B, CDKN1B, CLPX, COL5A2, DHX40, DNAJB2, DNAJC12, FAM114A1, FCGBP, FNBP1, FTH1, GABRP, GUSBP3, HBP1, HERPUD1,
HMGCS1, IRS2, ITGAV, KDELR3, KLHL24, MAP7, MEF2C, MTSS1, MXRA5, NOTCH2NLA, NPRL2, PNRC1, RGCC, SAT1, SERPINA1, SLC1A1, SLC2A10, SOX4, TOB1, VNN1, WIPI1, YPEL5, ZBED2, ZNF652

Down-regulated or lower (42):
ACTN1, ADORA2B, ADRB2, AK4, AP1S2, BCL2, BST2, CBR3, CHIC2, CTPS1, EIF5A, ENC1, ENO1, FABP5, FCER1A, FOSL1, FUS, HNRNPL, HOXB6, LMNB1, MAL, MCL1, MCM3, MYBL1, PCNA,
PHLDA1, PLAC8, PRKAR2B, PTX3, RAB38, RAC2, RGS4, SERPINE2, SLC16A3, SLIRP, SPRR1A, SRM, TIMM9, TSPAN4, TUBB6, UBE2S, WDR1

Gene list: LJP006 MDAMB231 24H-GSK-1059615-10
